Organism: Homo sapiens
Source: Harmonizome dataset CM4AI KOLF21J CRISPRi Gene Perturbation Atlas
Set type: gene perturbation
Association: gene-gene perturbation associations by differential expression of gene A following perturbation of gene B
Measurement: gene expression by RNA-seq

Increased expression (306):
ABCG8, RBM24, CCDC38, IDI2, PARP10, NT5C1B, YPEL4, NOX3, FDXACB1, NME5, OXTR, CCDC17, NOD2, JSRP1, CNTD1, PCDHA8, HMX2, ACSM1, CFP, ACADL, MLANA, CD5, GPR149, MROH5, LOC390937,
FYB2, C10orf105, CITED1, HSD17B1, FXYD3, ALKAL1, TP53INP2, HES3, OR10A4, SIRPB2, OR10A2, EPB42, C8orf48, TMEM151A, HLX, SLC6A2, ZNF503, FGF21, FAM180A, SSTR1, PDYN, SCGN, WNT3A, HGD, PIGZ,
ABHD14A, BNIP5, PKP1, PRSS36, CYP26A1, C2orf78, NPB, CNDP1, CCDC83, RNASE1, SCIN, METTL21C, AVPR2, SP7, GJB4, TKTL1, LRRC55, KCNJ9, CACNA1I, C6orf58, PRL, RSPO3, CCL3L3, TAS2R8, SLC23A3,
TDRD9, CIROZ, PTH1R, ROPN1L, SCEL, DNAAF1, FMO2, GIPR, ABCC12, TMPRSS7, IQCF1, IFIT1B, TRIM31, H2BC1, SQOR, NIBAN3, FAM240A, WASL-DT, KIF1C-AS1, IRF2-DT, CD8B2, GREP1, IQCN, DEFB131B, HJV,
TBXT, GRAMD2A, BDKRB1, MYPN, GHRHR, CKM, C4orf17, PCDHB10, FOXD2, RAB41, OR2A1, SCARA5, SLC22A10, P2RY6, NRN1, C1QTNF1, GLIPR1L2, VCX3A, GRAP, TSPAN8, FAM228A, GATA5, KL, C4orf50, LTF,
C21orf91, FRK, OR2D3, OPN5, NTRK2, RBP4, DNAJC22, MYF5, CTF1, SIGLEC15, DMRT1, KCNK9, SMIM17, CLIC5, TCEA3, EDN3, ITGBL1, A3GALT2, DUSP26, SPRN, PGR, FCN3, OTOP2, PLA2G4B, MFSD6L,
KRT13, OR9Q1, SPHKAP, NXNL1, ANKRD55, SLC4A1, SLC52A1, CER1, CHI3L2, IL40, SULT2A1, F2RL2, EVPLL, CPA2, TAF7L, ITGA8, MOB3C, C8A, EFCAB3, SPEF1, BTNL9, AQP8, HHLA2, CXCR4, KLHL41,
KCNV1, GOLGA6D, CLEC4D, GALNT9, MZB1, GBX1, RERGL, FGF16, ABRA, SLITRK1, ADAP1, TRIM64B, TRPM1, SYTL4, PGM5, NPM2, EIF4E1B, IL33, STRC, SFTA2, CXorf58, LHX2, NMBR, CARD9, TMIGD2,
PRAM1, MYLK2, MAB21L2, VMO1, NYX, SLC7A4, CD34, PNMA6A, LRRIQ4, HEBP2, CBX2, FAM174B, CDK11A, APPL2, TMCC1, CDH20, UPK3BL1, PARD3, ZNF385C, LRRC75A, LHFPL2, SLC71A1, CCDC120, ATG16L1, C3orf70,
NEK10, SLC49A3, MUSK, KIF20A, ARID4B, PPL, NDUFS1, C17orf114, FADS2, CDC25A, PHF10, SLC35E4, PIP5K1A, VRK1, ATXN1L, PIF1, VPS13A, WDR62, ECSCR, PIERCE2, XG, CX3CL1, PCDHGC3, COL5A3, F11,
SERTAD1, CFAP53, DCAF7, LRPPRC, ZMYM2, STX18, SH3D19, TRIP6, CA9, GNA13, ZNF44, FBXO7, KLF13, MAP3K7, PRRT3, SNCA, CAMTA1, FANCC, LGR4, POLRMT, ANK1, AR, FAM13C, GATM, PTEN,
ZC3H12C, NCKAP1, SOS1, ATP5MC2, NOA1, RASGEF1B, TANC2, NUP210L, SLC9B2, NSD3, TAF1A, SNX1, SMOC2, AK1, SLC24A5, GMPS, TNFRSF21, TGFA, TMEM45A, TRIM46, ABHD13, CARMIL1, PTDSS2, GFUS, DNAJB4,
TRIM61, CEP170B, FRMD8, TCTN2, RAD23A, KIF2C

Decreased expression (186):
BTNL2, TMSB15C, TJP3, THUMPD2, PDGFRL, ZNF763, ARGFX, CSMD3, ETV2, AADACL3, SMTNL1, FAAH, SLC35D3, LYG1, AANAT, SLC8A3, FAM86B2, DPF3, CXCL14, PCDHB12, CBY3, DEFB134, GLRA3, SP100, ZPLD1,
SLC37A2, REP15, CMKLR1, GJA5, ERFE, NECAB2, FAM167A, C20orf204, ELAVL4, ANKRD42-DT, LDLRAD2, TBX22, CFAP100, CCNA1, ALOXE3, ENPP3, DNAI7, BASP1, ZNF566, STBD1, SEC24A, SSPN, LINS1, CEACAM19, SCN2A,
UBB, CCDC22, MATN4, APP-DT, TRIB3, FHL1, ZNF551, LAPTM4A, FA2H, CCDC50, POPDC3, MKX, TSR3, ZNF714, TMTC1, RNF26, NDUFV2, RBPMS2, HNRNPD, DDX18, EIF2B2, C6orf141, NQO1, INTS11, RPS16,
PSPH, ADH4, FKBP4, ERP44, SCN8A, MRPL15, CYP3A5, CHRM3, ZNF593, ARMCX6, ACE, IL17RC, IRF9, ASB18, CCDC196, ACADVL, SCGB2B2, ZNF287, PLXNA2, ZW10, ZCWPW1, MOSPD1, MGARP, VENTX, TM7SF2,
ZNF529, ZNF391, STT3A, ZFYVE16, PIPOX, RNF14, ESRP1, DENND4A, PPID, DCBLD1, TNNI3K, OPN1SW, CA3, GPX4, FAM135A, EIF2AK2, ANXA5, CHST11, PFKFB4, IFFO1, KCNJ13, PRR3, HAUS4, C1orf115, PLP2,
NDUFA7, TMEM196, S1PR5, PPP1R36, TMPRSS5, CIAO1, SYNDIG1L, FNDC7, KIF21B, CWF19L1, GRM5, ENO1, ANKS1A, DDX21, HSPBP1, ANO9, AIFM2, RMDN2, GAB3, DMTF1, ACTG1, TAF1C, DNAJB6, ATP5IF1, INVS,
PSRC1, MRPS33, RBX1, OSBPL10, PLAG1, TMOD3, PDCD11, GPX1, PHC3, SMIM14, DSC2, ZNF460, HS3ST3A1, TUBA1B, ARIH2, RPL31, PRRC2B, UQCRH, ARID5B, SMIM10, CCNB1, MTX1, LARP4, SH3GLB1, DIO2,
PSEN2, MRPL55, SYNJ1, CLDN1, PSMD7, JAZF1, NFRKB, ZNF280C, MINDY1, CEBPD, JCAD

Gene set: TMEM87B
transmembrane protein 87B.  (NCBI Entrez Gene Database, 84910)
